Organism: Homo sapiens
Source: Harmonizome dataset CMAP Signatures of Differentially Expressed Genes for Small Molecules
Set type: small molecule perturbation
Association: gene-small molecule associations by differential expression of gene following small molecule perturbation
Measurement: gene expression by microarray

Increased expression (99):
- ANAPC10 (anaphase promoting complex subunit 10)
- ANKRD12 (ankyrin repeat domain 12)
- ASAH1 (N-acylsphingosine amidohydrolase 1)
- ASCC1 (activating signal cointegrator 1 complex subunit 1)
- ATP9B (ATPase phospholipid transporting 9B)
- ATXN7 (ataxin 7)
- BAG5 (BAG cochaperone 5)
- BCAP29 (B cell receptor associated protein 29)
- BLTP3B (bridge-like lipid transfer protein family member 3B)
- BPI (bactericidal permeability increasing protein)
- BUB1 (BUB1 mitotic checkpoint serine/threonine kinase)
- CANT1 (calcium activated nucleotidase 1)
- CCNG2 (cyclin G2)
- CCNT2 (cyclin T2)
- CDCA3 (cell division cycle associated 3)
- CDKN2C (cyclin dependent kinase inhibitor 2C)
- CPOX (coproporphyrinogen oxidase)
- CR1 (complement C3b/C4b receptor 1 (Knops blood group))
- CYB561 (cytochrome b561)
- DENND4A (DENN domain containing 4A)
- DHX38 (DEAH-box helicase 38)
- DNAAF2 (dynein axonemal assembly factor 2)
- ECT2 (epithelial cell transforming 2)
- EDEM3 (ER degradation enhancing alpha-mannosidase like protein 3)
- EGR3 (early growth response 3)
- ELMO2 (engulfment and cell motility 2)
- ELOC (elongin C)
- EXOC5 (exocyst complex component 5)
- FAM114A2 (family with sequence similarity 114 member A2)
- FH (fumarate hydratase)
- GPR183 (G protein-coupled receptor 183)
- GPR65 (G protein-coupled receptor 65)
- GRK6 (G protein-coupled receptor kinase 6)
- GSE1 (Gse1 coiled-coil protein)
- H2AC6 (H2A clustered histone 6)
- H2BC6 (H2B clustered histone 6)
- H4C11 (H4 clustered histone 11)
- HAAO (3-hydroxyanthranilate 3,4-dioxygenase)
- HACD2 (3-hydroxyacyl-CoA dehydratase 2)
- HUS1 (HUS1 checkpoint clamp component)
- IGF2R (insulin like growth factor 2 receptor)
- KLHL20 (kelch like family member 20)
- LAMP2 (lysosome associated membrane protein 2)
- MAN1A1 (mannosidase alpha class 1A member 1)
- MBNL2 (muscleblind like splicing regulator 2)
- MBTD1 (mbt domain containing 1)
- MINDY3 (MINDY lysine 48 deubiquitinase 3)
- MTMR6 (myotubularin related protein 6)
- NACA4P (NACA family member 4, pseudogene)
- NDRG2 (NDRG family member 2)
- NNT (nicotinamide nucleotide transhydrogenase)
- NOTCH2 (notch receptor 2)
- NRIP1 (nuclear receptor interacting protein 1)
- NRP1 (neuropilin 1)
- OGFR (opioid growth factor receptor)
- PDE3B (phosphodiesterase 3B)
- PIK3C2B (phosphatidylinositol-4-phosphate 3-kinase catalytic subunit type 2 beta)
- PKNOX1 (PBX/knotted 1 homeobox 1)
- PPP1CB (protein phosphatase 1 catalytic subunit beta)
- PPP1R16B (protein phosphatase 1 regulatory subunit 16B)
- PRIM2 (DNA primase subunit 2)
- PTBP3 (polypyrimidine tract binding protein 3)
- RAB11A (RAB11A, member RAS oncogene family)
- RAD1 (RAD1 checkpoint DNA exonuclease)
- RAD17 (RAD17 checkpoint clamp loader component)
- RALB (RAS like proto-oncogene B)
- RASSF4 (Ras association domain family member 4)
- RBL2 (RB transcriptional corepressor like 2)
- RBM12B (RNA binding motif protein 12B)
- RCBTB2 (RCC1 and BTB domain containing protein 2)
- RECQL (RecQ like helicase)
- RECQL4 (RecQ like helicase 4)
- RECQL5 (RecQ like helicase 5)
- RNF170 (ring finger protein 170)
- RNGTT (RNA guanylyltransferase and 5'-phosphatase)
- RPS2 (ribosomal protein S2)
- RPS9 (ribosomal protein S9)
- RSAD1 (radical S-adenosyl methionine domain containing 1)
- SETD4 (SET domain containing 4)
- SLC8B1 (solute carrier family 8 member B1)
- SMC3 (structural maintenance of chromosomes 3)
- SNHG14 (small nucleolar RNA host gene 14)
- SOAT1 (sterol O-acyltransferase 1)
- SPART (spartin)
- SPN (sialophorin)
- SSR1 (signal sequence receptor subunit 1)
- TAF12 (TATA-box binding protein associated factor 12)
- TLE1 (TLE family member 1, transcriptional corepressor)
- TMED2 (transmembrane p24 trafficking protein 2)
- TSPYL2 (TSPY like 2)
- TUBA4B (tubulin alpha 4b)
- UBA6 (ubiquitin like modifier activating enzyme 6)
- UBXN2B (UBX domain protein 2B)
- UFL1 (UFM1 specific ligase 1)
- USF2 (upstream transcription factor 2, c-fos interacting)
- WDR91 (WD repeat domain 91)
- YIPF4 (Yip1 domain family member 4)
- ZNF426 (zinc finger protein 426)
- ZNF652 (zinc finger protein 652)

Decreased expression (99):
NOL6, HERC5, CHAC1, PUDP, ATP6V0E2, TERT, PSKH1, MLPH, LRPAP1, VPS11, CDC25A, DECR2, CRADD, BRD9, GSR, CDKN1A, APBB3, STAC, ERCC2, TSPAN32, IRF7, LRRC42, CD248, TAOK1, AP1G2,
XDH, TCTN2, WRN, PTGS2, CEP70, OGDH, HTR6, CD38, SLC39A1, ZNF189, RRP9, MED24, CAPN1, SLN, TARS2, WDR76, CHRNA6, MPP3, XRCC2, BBOF1, ARHGAP4, SLC25A22, MXRA8, CYB561D2, ADM,
ALDOC, UBE2NL, ZNF197, TRIM22, CD82, SCN1B, ARHGAP10, DDA1, STC2, RNF146, CD69, BATF, RAB20, FKBP2, PIK3R5, SLC9A1, GPR27, LTBR, MUL1, RBM15B, RRP1, GRPR, ATAD2B, LCT, GOLGA3,
BCORL1, CER1, STARD8, CLK3, KRT38, IL2RG, ZNF282, CHRNA2, FHIP2B, MRPS34, SEMA4A, EGR1, CIDEC, ZNRD2, MBIP, TFDP2, RAB11FIP5, CFAP74, ZKSCAN4, CNPY3, SLCO4A1, PLCB3, ZSCAN5A, RGL1

Gene set: zaprinast-1611
